LJP006 BT20 3H-PI-103-0.37
Homo sapiens, Enrichr library LINCS L1000 Chem Pert

Set type: genes differentially expressed after treatment with a drug or compound
Resource: https://clue.io/

Up-regulated or higher (25):
ARID5B, BLNK, CCNG2, CDKN1B, CHI3L1, CHIC2, GABARAPL1, GPNMB, H1-2, HSD17B11, NEAT1, NLRP2, NPIPB3, PDCD4, PROM1, PSPH, SGK1, SOX4, TCF4, TCF7L2, TFAP2B, THBS2, VAV3, VCAN, ZNF217

Down-regulated or lower (35):
HSPA8, TNFAIP2, HSPB8, FOSL1, MSX1, NKX3-1, SNAP25, PEG10, OPHN1, S100P, BASP1, BEX1, RPL38, NEFH, MAL, CDC25A, GATA2, AQP3, DUSP4, HBEGF, CXCL8, FGF13, RPS11, KIF5C, EDNRB,
CXCL1, STC1, SFN, GPM6B, YWHAE, SORBS2, TBX3, SCD5, TMEM100, PTX3
